# CPC006 COV644 6H-penfluridol-30.0

Organism: Homo sapiens
Source: Enrichr library LINCS L1000 Chem Pert
Set type: genes differentially expressed after treatment with a drug or compound
Resource: https://clue.io/

Up-regulated or higher (80):
- GFAP (glial fibrillary acidic protein)
- PHKB (phosphorylase kinase regulatory subunit beta)
- TAPBPL (TAP binding protein like)
- IFT81 (intraflagellar transport 81)
- SH3BP5 (SH3 domain binding protein 5)
- ABR (ABR activator of RhoGEF and GTPase)
- PVALB (parvalbumin)
- APOA1 (apolipoprotein A1)
- ARHGAP26 (Rho GTPase activating protein 26)
- NPHS1 (NPHS1 adhesion molecule, nephrin)
- LOX (lysyl oxidase)
- ANAPC5 (anaphase promoting complex subunit 5)
- AAK1 (AP2 associated kinase 1)
- ARHGAP19 (Rho GTPase activating protein 19)
- ERG (ETS transcription factor ERG)
- HACL2 (2-hydroxyacyl-CoA lyase 2)
- C11orf71 (chromosome 11 open reading frame 71)
- KCNMA1 (potassium calcium-activated channel subfamily M alpha 1)
- HNF4G (hepatocyte nuclear factor 4 gamma)
- CNOT8 (CCR4-NOT transcription complex subunit 8)
- NRG1 (neuregulin 1)
- GABBR2 (gamma-aminobutyric acid type B receptor subunit 2)
- AGRN (agrin)
- IL27RA (interleukin 27 receptor subunit alpha)
- IFI44L (interferon induced protein 44 like)
- ADH5 (alcohol dehydrogenase 5 (class III), chi polypeptide)
- ESR1 (estrogen receptor 1)
- CARMIL1 (capping protein regulator and myosin 1 linker 1)
- RIMS2 (regulating synaptic membrane exocytosis 2)
- AFF1 (ALF transcription elongation factor 1)
- PPIA (peptidylprolyl isomerase A)
- NRXN2 (neurexin 2)
- NEU2 (neuraminidase 2)
- FRZB (frizzled related protein)
- ITIH4 (inter-alpha-trypsin inhibitor heavy chain 4)
- CALU (calumenin)
- ID3 (inhibitor of DNA binding 3)
- PLSCR2 (phospholipid scramblase 2)
- SOS2 (SOS Ras/Rho guanine nucleotide exchange factor 2)
- PATJ (PATJ crumbs cell polarity complex component)
- CACNA1I (calcium voltage-gated channel subunit alpha1 I)
- SLC30A10 (solute carrier family 30 member 10)
- NRP1 (neuropilin 1)
- UGGT1 (UDP-glucose glycoprotein glucosyltransferase 1)
- EIF4B (eukaryotic translation initiation factor 4B)
- OGFOD1 (2-oxoglutarate and iron dependent oxygenase domain containing 1)
- ABCC8 (ATP binding cassette subfamily C member 8)
- FAIM (Fas apoptotic inhibitory molecule)
- ARHGAP35 (Rho GTPase activating protein 35)
- TM9SF1 (transmembrane 9 superfamily member 1)
- ARHGAP33 (Rho GTPase activating protein 33)
- ADRA2B (adrenoceptor alpha 2B)
- GRM4 (glutamate metabotropic receptor 4)
- PRKCI (protein kinase C iota)
- SLC29A1 (solute carrier family 29 member 1 (Augustine blood group))
- AKAP13 (A-kinase anchoring protein 13)
- ATXN1 (ataxin 1)
- SLC38A6 (solute carrier family 38 member 6)
- PPFIBP2 (PPFIB scaffold protein 2)
- IL13RA1 (interleukin 13 receptor subunit alpha 1)
- CNOT3 (CCR4-NOT transcription complex subunit 3)
- CD44 (CD44 molecule (IN blood group))
- DPYSL4 (dihydropyrimidinase like 4)
- ITCH (itchy E3 ubiquitin protein ligase)
- HYMAI (hydatidiform mole associated and imprinted)
- DLEC1 (DLEC1 cilia and flagella associated protein)
- HUS1 (HUS1 checkpoint clamp component)
- HUNK (hormonally up-regulated Neu-associated kinase)
- DNTTIP2 (deoxynucleotidyltransferase terminal interacting protein 2)
- CAPN10 (calpain 10)
- CEP72 (centrosomal protein 72)
- ADAMTS7 (ADAM metallopeptidase with thrombospondin type 1 motif 7)
- ID4 (inhibitor of DNA binding 4)
- IL17RC (interleukin 17 receptor C)
- NPHS2 (NPHS2 stomatin family member, podocin)
- ITPR3 (inositol 1,4,5-trisphosphate receptor type 3)
- EPHX2 (epoxide hydrolase 2)
- EN1 (engrailed homeobox 1)
- ADAMTS8 (ADAM metallopeptidase with thrombospondin type 1 motif 8)
- IFNW1 (interferon omega 1)

Down-regulated or lower (65):
- ADAMTS2 (ADAM metallopeptidase with thrombospondin type 1 motif 2)
- ADRA1A (adrenoceptor alpha 1A)
- AICDA (activation induced cytidine deaminase)
- ALOXE3 (arachidonate epidermal lipoxygenase 3)
- AP3S2 (adaptor related protein complex 3 subunit sigma 2)
- ARMH3 (armadillo like helical domain containing 3)
- ATP9A (ATPase phospholipid transporting 9A)
- ATXN7L1 (ataxin 7 like 1)
- B4GALT1 (beta-1,4-galactosyltransferase 1)
- B4GALT3 (beta-1,4-galactosyltransferase 3)
- BECN1 (beclin 1)
- BHMT2 (betaine--homocysteine S-methyltransferase 2)
- BMERB1 (bMERB domain containing 1)
- BTC (betacellulin)
- C2 (complement C2)
- CACNB1 (calcium voltage-gated channel auxiliary subunit beta 1)
- CAPN9 (calpain 9)
- CBX8 (chromobox 8)
- CD4 (CD4 molecule)
- CD68 (CD68 molecule)
- CD7 (CD7 molecule)
- CDKN2A (cyclin dependent kinase inhibitor 2A)
- CDKN2D (cyclin dependent kinase inhibitor 2D)
- CHIC2 (cysteine rich hydrophobic domain 2)
- CNGB1 (cyclic nucleotide gated channel subunit beta 1)
- COL18A1 (collagen type XVIII alpha 1 chain)
- COPE (coat protein complex I subunit epsilon)
- COQ8B (coenzyme Q8B)
- CRNN (cornulin)
- CSNK1D (casein kinase 1 delta)
- CTNNA1 (catenin alpha 1)
- DDR1 (discoidin domain receptor tyrosine kinase 1)
- DHRS2 (dehydrogenase/reductase 2)
- ELAVL1 (ELAV like RNA binding protein 1)
- EML3 (EMAP like 3)
- ERBB2 (erb-b2 receptor tyrosine kinase 2)
- ESRP2 (epithelial splicing regulatory protein 2)
- ESS2 (ess-2 spliceosome associated protein)
- EVX1 (even-skipped homeobox 1)
- FAM120A (family with sequence similarity 120 member A)
- FH (fumarate hydratase)
- FOXG1 (forkhead box G1)
- GATA2 (GATA binding protein 2)
- GDPD5 (glycerophosphodiester phosphodiesterase domain containing 5)
- GGA1 (golgi associated, gamma adaptin ear containing, ARF binding protein 1)
- GNL3L (G protein nucleolar 3 like)
- GPATCH8 (G-patch domain containing 8)
- HESX1 (HESX homeobox 1)
- HNF4A (hepatocyte nuclear factor 4 alpha)
- HSPA1A (heat shock protein family A (Hsp70) member 1A)
- IL16 (interleukin 16)
- KAT6A (lysine acetyltransferase 6A)
- KDSR (3-ketodihydrosphingosine reductase)
- KLHL35 (kelch like family member 35)
- MVP (major vault protein)
- NALF2 (NALCN channel auxiliary factor 2)
- NCK2 (NCK adaptor protein 2)
- NFIB (nuclear factor I B)
- NGRN (neugrin, neurite outgrowth associated)
- NRIP1 (nuclear receptor interacting protein 1)
- PLCB3 (phospholipase C beta 3)
- PLPP1 (phospholipid phosphatase 1)
- RNH1 (ribonuclease/angiogenin inhibitor 1)
- STX1A (syntaxin 1A)
- ZNF862 (zinc finger protein 862)
